# CPC020 PC3 24H-mitoxantrone dihydrochloride-10.0

Organism: Homo sapiens
Source: Enrichr library LINCS L1000 Chem Pert
Set type: genes differentially expressed after treatment with a drug or compound
Resource: https://clue.io/

Up-regulated or higher (189):
AAMP, ABCC6, ABCD3, ABR, ADAM17, ADCK2, ADRA2A, ADRA2B, AGER, AHCYL2, AK4, ARHGAP19, ARHGAP22, ARHGAP33, ARHGAP35, ATP5MJ, ATP6V0A1, ATP6V0E1, ATP8B2, ATXN1, BCL7C, C11orf71, C6orf62, CACNA1G, CALD1,
CALU, CAPN10, CAST, CCDC59, CCDC91, CCND2, CNOT3, CNOT8, COCH, COX7A2, COX7B, DCAF11, DDX28, DKFZP434A062, DNAAF11, DOCK6, DPT, DTNA, E2F3, EDEM3, EI24, EN1, EPHX2, ETV2, GNG12,
GRK6, GRM5, GYG2, H2BC4, HAVCR1, HAX1, HBB, HNRNPA3, HSPA1L, HTR5A, HUNK, ICA1, ICAM2, IER3, IFI44L, IFNGR1, IFT81, IGFALS, IL12A, IL15, IL27RA, INPP5D, IPO9, IQCH, ITCH,
ITGB5, ITIH4, ITPR1, JUN, KANSL2, KCND3, KCNJ12, KCNMA1, KDM4A, KIF18B, KLHL20, KLK13, KLRC3, KRT16, KRT5, LAMP2, LDB3, LDLRAP1, LHCGR, LOC100508797, MAP2K2, MAP4K1, MAP4K5, MAPRE3, MEIS3P1,
MFNG, MRPL24, MT1G, MTMR7, MYC, NABP1, NBR1, NCR3, NEU2, NFIB, NOS2, NOX1, NOX4, NOX5, NPAS1, NPAS2, NPHS1, NPM1, NPM3, NPR2, NPR3, NPTN, NR2E3, NR3C1, NRP1,
NRP2, NRSN2, NRTN, NSUN6, NTRK2, ODR4, OGG1, OGT, OR7A5, P4HA2, PACC1, PARD3, PAX4, PBX1, PCDH7, PGGT1B, PHC1, PIGH, PLCE1, PLPBP, PMEPA1, PNOC, PPFIBP2, PPIA, PPIB,
PPP1R9A, PRCP, PRDM5, PRDM9, PRKCI, PRPSAP2, PRR14L, PTMA, PTPN22, PTPRJ, RAB3GAP2, RAD50, RBM42, RGS9, RRP12, RTN3, SDC1, SLC17A7, TAF1A, TBC1D1, TBXA2R, TCF3, TCP10L3, TEAD3, TGM2,
THRA, TM9SF1, TMEM106C, TMEM161A, TP53AIP1, TSKU, UBAP2L, ULK2, WDR59, WFDC8, XK, ZFAND5, ZKSCAN4, ZNF132

Down-regulated or lower (179):
BCR, ACSBG1, CFAP410, ATP6V1D, BMP7, PSMD2, OARD1, FOXG1, MTERF3, AQP1, CDK7, GNB2, HLTF, CD84, IARS2, HOOK1, SH3BP5, CCDC106, KAT6A, RAB11B, CDC7, CAPNS1, TNIP1, EIF1B, EED,
ARID5B, DOC2B, ARHGAP25, MACF1, CHIC2, PARP1, SQOR, EHMT1, LSM5, FCAR, METRN, DICER1, AMPD3, ARPP19, HRH4, BTC, BBIP1, PSMG1, CLXN, ZMYM2, IFNA2, TLE1, CNOT4, PLEKHM1, GNPDA1,
FAM149A, STAT5B, NNT, NUSAP1, COPB2, NGRN, HOXD10, MPC2, AKT3, C2, CCL5, ESS2, DCC, ESRRA, NALF2, ATF6, CADM1, KLHL21, ITFG2, AMACR, CEACAM5, CLEC4M, SUPV3L1, CAMK1G, CEP83,
ELF5, ALX3, PLSCR3, PRR7, FBXL6, CCN2, CRNN, COL9A2, BNIP3L, ABCA6, ABCA2, YJU2, CEACAM6, EIF4E2, CROCC, JADE2, LINC01565, CCDC40, UBE3C, FGFR2, CETN3, CTNNA1, CDKL5, COL10A1, ADAM10,
GPR161, ACHE, C2CD2, HAND2, EIF2B3, XYLB, NELFB, CCDC33, GYS1, HKDC1, EDRF1, CTTN, GABRA4, COL19A1, ASPN, C10orf95, DYRK1B, PLPP1, IQGAP1, HPRT1, GRB10, DIAPH1, GRIN2C, FBXO11, TCERG1,
PLPP3, ADGRB3, HIKESHI, CARMIL1, HACD3, ASPH, CTSD, AURKA, EPHA3, DAXX, CHRNG, NIPSNAP1, HEG1, STAT3, CPNE6, CAPRIN1, ATXN7L1, HEBP1, ATP9A, AKR1C1, FGF20, SCAND1, JMJD6, CALM1, ARIH2,
AMBN, TBP, CUL5, CHKA, SCP2, ARL4C, CYP2D6, DYNC2LI1, NOP14-AS1, BHLHE40, DKK3, HSF4, ARID4B, MVB12B, CUL4B, DAG1, LDLRAD4, GP2, GRIN1, SMNDC1, KIAA0753, SOX11, DEGS1, PRR15L, CXCL12,
BCAT1, EPRS1, COMT, CDC25B
